# Cell-essential genes in A2058

Organism: Homo sapiens
Source: BioGRID ORCS
Library: Avana (CRISPRn, knockout, Cas9)
Format: Pool, negative selection
Genes scored: 17670
Analysis: CERES
Hit criterion: Score.2 (FDR) < 0.05
Study: Meyers RM (2017), PMID 29083409

To identify gene hits at an FDR < 0.05, ORCS estimated FDRs for the CERES Avana dataset using customized gold-standard positive and negative sets of genes. The custom positive set included genes essential in at least 90% of cell lines in both the CERES Avana dataset (PMID:29083409) and the 10 lines included in Bertomeu et al. (PMID:29038160). The custom negative set included genes essential in zero cell lines from one of the two datasets and in <=10% of the other dataset.

Hits (1978):
POLR2E, SNRPD1, EIF2S1, RAN, YARS1, PPWD1, PSMB3, MASTL, WEE1, XAB2, PSMA1, CHEK1, YRDC, POLR1C, POLR2L, PHF5A, SARS1, TRMT112, PSMA3, POLR3A, SMU1, AIRIM, PSMD14, SNRPF, UTP4,
PSMA6, WDR18, CHAF1B, CCT3, ESPL1, PSMD7, CDK7, RPL37, RPL12, KIF11, WDR82, CDC123, SNRNP200, UTP15, PDRG1, SF3A2, DPAGT1, DTYMK, SS18L2, POLD3, ATP6V1B2, GINS2, BUB3, RUVBL1, SPC24,
DBR1, FARSB, ATP6V1F, KPNB1, POLR2J, DONSON, RPL23, UBL5, CDC23, VCP, PSMB6, EEF2, RCC1, NEDD1, SNRPB, PSMA2, NELFB, PRPF19, DDX49, SF3A1, RNGTT, RPL18, CDC45, ATP6V0C, VPS25,
RACK1, SAE1, ANKLE2, RPS11, WDR43, AURKB, PSMA5, KARS1, RPL11, ETF1, ALDOA, COPB2, RRM2, POLR2I, MED8, SMC2, HNRNPK, NARS1, TRNT1, PWP2, NUDT21, NEDD8, INTS9, MIS18A, CENPN,
LUC7L3, LTO1, ANAPC11, SEC13, TBC1D3C, INTS11, CIAO1, LYRM4, PRMT1, CCT4, FBL, LRR1, RRM1, OSGEP, RPS6, MCM5, RABGGTB, BUD31, RPS20, ACTL6A, NCBP2, MMS22L, XPO1, SNU13, RPS17,
MED30, PRPF38A, RPL4, PSMB5, AARS1, PCNA, POLR3B, SF1, ELOB, POLR3H, UBTF, MAK16, TIMM10, CLNS1A, RPS15A, PRPF31, BUB1B, RPL7, SRSF2, LSM2, DNAJC17, CDC16, BIRC5, RSL24D1, SOD1,
GINS1, DHX37, RPLP2, GUK1, THAP1, NCAPG, RABGGTA, RPS29, TXN, PAFAH1B1, RPS9, PFDN2, MAD2L2, PSMA4, SF3B3, NOP58, PELP1, CPSF4, YJU2, POP5, RPL14, RFC2, TAMM41, TOP2A, EIF4A1,
RBM22, RPS13, SDE2, MTBP, DTL, NIP7, GGPS1, SNRNP25, COPG1, CSE1L, PRELID1, RNPC3, SSU72, U2AF1, CDCA8, TARS1, SRP54, TRAPPC3, FAU, COPB1, IMP4, TTC27, WDR55, DUT, HSPA9,
RUVBL2, SNRPA1, RPL18A, TUBB, TCP1, ARL2, ZMAT2, RPS16, ZPR1, POLR2B, ECT2, CDK1, DDB1, SSRP1, NAA50, TIMELESS, ORC6, LSM7, CSNK2B, TXNL4A, EIF3G, CARS1, RAE1, CTCF, RPL27,
RPP21, POLE, SBNO1, PRPF8, NPLOC4, EIF3A, PRPF6, PRC1, DDX54, DDX56, ISCU, PPP4C, WDHD1, METTL16, RSL1D1, ELP6, USP36, NCBP1, COPA, GTF2A2, LONP1, POLR1A, GAPDH, PUF60, PSMB4,
TBCB, POLR2A, TUT1, CENPW, SNAPC1, RPL19, DHDDS, LSM8, MED11, SNAPC5, TRIAP1, UBE2N, RPL17, GPN1, POLR3K, RTCB, SNRNP35, POLE2, USP5, HARS1, WDR73, NSF, UBE2M, MTOR, CIAO3,
PSMC3, RFC3, MTREX, TSR1, NLE1, RPL8, NMD3, WDR12, RAD9A, CDC27, SRBD1, EIF5, SPOUT1, RRP12, CDC20, SEC61A1, NCAPD3, ISY1, ECD, CHMP6, DNM2, ZMAT5, PMPCA, BUD23, CDC37,
RPL10A, CDC5L, SRSF3, XRCC6, WDR5, RPP30, SCAP, PPAN, NDC80, SNRPD2, ALG11, NUP85, MED17, NUTF2, NOL10, SPC25, CDK9, CPSF3, CPSF1, RPL9, PDCD2, DYNC1H1, PSMG4, DPH3, WDR74,
EXOSC8, UTP20, SNRPE, RBM14, TPI1, RPTOR, URB1, TTC4, INTS3, DDX10, MVK, BRF2, POLR1B, RBM8A, PRELID3B, ANAPC4, ALG2, CDIPT, EIF3CL, NFS1, GINS4, SHQ1, WBP11, RPL24, GEMIN5,
RBBP5, PPA1, SMARCB1, RFC5, ATR, GPN2, TINF2, RPA1, HAUS5, SF3B4, EIF4A3, CHD4, DHX33, PGD, DDX55, BANF1, TAF6, TONSL, DYNC1I2, DYNLRB1, HMGCS1, TUBGCP2, PLK1, ILF3, TRRAP,
RPL3, TOMM22, NOC4L, TANGO6, RPLP0, RPS3, RPS24, ELP5, ELP2, NACA, POLR3F, MCM2, U2AF2, AK6, NOL9, PRMT5, DDX41, CENPK, ELP3, OIP5, ATP6V1A, KIF18A, EIF5A, SRSF7, SUPT6H,
CCT2, EIF3I, PRIM1, SYS1, POLR2C, ARMC7, RPA3, QARS1, RPS25, SNW1, DHX15, RPS8, NCAPH2, DHX8, RANGAP1, PHB1, IMP3, PKM, CDC7, MCM7, UBA2, HYOU1, GSPT1, MCM4, CSTF1,
MNAT1, CDAN1, PSMA7, SFPQ, SLU7, FCF1, GTF2B, CLP1, EIF2B3, PSMD4, RPL5, ATP6V0B, KRR1, CRCP, EIF1AD, TRAPPC1, WDR75, PPP1R12A, SF3B5, LETM1, BMS1, RPS19, ALG14, CWC22, AFG2B,
THOC7, HAUS1, SUPT5H, ALG1, PSMD3, NUF2, XRN2, METTL14, NOP9, IARS1, COPS6, CDT1, BYSL, ZCRB1, TBL3, NMT1, NAE1, GPN3, CNOT3, CENATAC, ERH, SLC39A7, NOC3L, TAF1C, TRAPPC5,
DOHH, NUP43, RPP40, CHCHD4, PES1, KRI1, NUP133, TBCD, RPL7A, PHB2, ZNF830, PPIE, DMAP1, ATP2A2, DCTN5, UBE2I, RPS27A, PSMB7, TOP3A, NOP56, SKP2, FOXD4, PAK1IP1, NUP93, SACM1L,
RPL27A, PSMD2, PMPCB, WDR77, NHLRC2, ACTR6, RPS28, PABPC1, MAGOH, POLR2G, MDN1, HEATR1, CHMP2A, TOE1, POLD1, SMC4, RACGAP1, NAT10, TRAPPC4, PSMD13, PCID2, PIK3C3, POLR2D, RPL32, MCM6,
NSMCE1, CFAP298, NIFK, DAD1, PABPN1, MED22, SF3B1, GMPPB, URI1, PSMD1, GTF2E1, NOP10, PYROXD1, CLTC, RAD21, SYMPK, PSMB2, NOP2, SNAPC2, SBDS, CHAF1A, RPS15, GTPBP4, HSPE1, FEN1,
CHMP4B, GTF3C6, TBC1D3H, RBM19, SUPT16H, PRPF38B, MYC, SNRNP70, URM1, ADSL, ELP1, FNTB, VHL, TTI1, ANAPC2, HINFP, PGS1, ATP6V1G1, RPP14, EXOSC6, WARS1, PAM16, DDX47, LSM6, PPP1R2,
RMP64, FDXR, CPSF2, SNRPC, NOL6, KIF23, RPAIN, CCNA2, CDC42, SART3, HSPA5, PLK4, ROMO1, CNIH4, EIF3B, EPRS1, SNRNP27, RPS14, RPL13, YKT6, PSMC5, PPP6C, RPL31, TBCA, RPN1,
IARS2, SEC61G, IK, EXOSC10, ZBTB35, PTPMT1, EXOSC2, NAA15, CRNKL1, SMC6, PPP2R1A, TRAIP, DNAAF10, INCENP, EIF3E, ELL, PDCD11, ABCE1, ARIH1, CHMP3, RPS23, GET1, MMS19, MED7, RBBP6,
EIF2B2, AP2M1, MIS18BP1, ZBTB11, THG1L, NAPA, GNB1L, RRP1, PELO, MCL1, SRP14, PSMD6, FERMT2, AQR, CIAO2B, SAP18, ESS2, DDX42, TNPO3, RAD51, EIF2B1, PPIL4, GEMIN6, PSMC6, EXOSC5,
RPAP1, SNF8, VMA22, KANSL3, DARS1, FARSA, RFT1, SNAPC3, TRAPPC11, LSM3, TSG101, WDR7, SOX10, MARS1, TFRC, SENP6, RAD51D, COPS5, RPE, NDOR1, NHP2, HNRNPL, MED4, POLA2, SMG1,
ANKRD20A2P, VRK1, NXT1, RBM25, HNRNPM, ST20-MTHFS, FAM25G, PFDN6, MED26, IPO13, SMN2, COPS3, PRPF40A, GPS1, RBBP4, PGAM1, GRPEL1, PSMD11, NCAPH, H2AX, EIF3D, GCN1, NOB1, SNRPG, ARCN1,
DR1, MOCS3, CCNK, RNMT, ASNS, TOPBP1, AHCY, NUP205, JAZF1, KTI12, AURKA, CDC6, MAD2L1, SRSF11, PSMC1, NVL, MVD, HSPD1, CTDP1, ILF2, NUS1, ADAT2, NOP16, RPS12, GET3,
EXOSC4, DHPS, EP400, ZNHIT2, HIRA, MBTPS1, UFD1, YEATS4, RAD17, METTL3, TUBG1, NRF1, ZNF207, BRF1, COPZ1, RPL37A, CHMP5, NELFA, SNAPC4, SRFBP1, ERCC2, DDX6, RTF2, LSG1, CTU2,
CAPZB, ACTR2, PCF11, CCT8, CKAP5, SAP30BP, WDR3, SLC7A6OS, BRD4, FASN, PCBP2, TAF5, HSCB, ACTR8, SMC3, PPP1R7, BRIX1, TICRR, TXNL4B, SKIC8, TELO2, LARS1, RBMXL1, RPS18, SYF2,
TBCC, UQCRH, CCNH, RPL38, NELFCD, RPAP2, MRE11, THOC1, RTRAF, ATP1A1, UBA3, LTV1, TAF2, YARS2, ANKRD49, INTS14, ZNHIT3, EEF1A1, ATF4, PREB, PSMC4, XPO5, INTS5, POLR3C, HSPE1-MOB4,
TIMM9, TUBGCP4, ZC3H8, EMC7, GINS3, SUGP1, EFTUD2, TTK, GNL2, RPL15, TSEN2, PCBP1, RPL26, EIF2AK4, PMF1, VARS1, TLN1, CHTF8, GARS1, TTF2, NCAPG2, MFN2, TMA16, XRCC3, RRS1,
POLR2F, SRSF1, CTNNBL1, RIOK2, GTF2H1, CIAPIN1, NR2C2AP, CHORDC1, NRBP1, CSTF3, NSA2, RPL35, RRN3, TP53RK, POLR2K, SCFD1, LSM5, HSD17B12, MED1, CUL2, ESF1, MLST8, AFG3L2, STX5, VMA12,
DCTN2, LSM4, SASS6, AP2S1, RPL23A, GTF3C2, YEATS2, NUBP2, PPP1R8, CMPK1, MED18, PLRG1, SEH1L, ACTR10, CENPP, EMC3, TMEM258, CDK2, TAF8, RPLP1, TUBGCP5, YJU2B, WDR1, PMVK, UTP18,
MED6, EIF3M, NRDE2, ENO1, WNK1, HEMK2, INTS4, PPARGC1B, EBNA1BP2, INTS8, ARF4, CFD, BANP, RTTN, GRWD1, ZNF574, PPP1R10, MRTO4, LSM11, ATP5F1D, TOP1, RBBP8, NXF1, RBM39, CACTIN,
HJURP, DIS3, EIF4B, PSMG3, VPS28, SRRM1, TTI2, INTS1, CENPA, CTR9, DDX51, SPCS2, TOMM40, SRP68, ACLY, AFG2A, RARS1, AHCTF1, TOMM20, SETD1A, H3C15, PRPF3, TSPYL5, CNOT1, KIN,
BORA, H2BC11, PI4KA, AQP7, HAUS6, CCT6A, CINP, MCM3AP, UPF2, ZNF492, DHX9, POLR2H, SPRTN, VMP1, MAT2A, EMC1, RBM17, CDC73, DDX20, NOP14, PTPN23, PRPF4, TRAPPC8, DCTN6, SMG5,
HNRNPH1, PAF1, TIMM13, HNRNPC, UPF1, RNF168, SF3A3, EIF6, EIF4E, RPAP3, TTC1, TAF7, EIF3F, TPX2, ATP6V1E1, AAMP, INTS6, TIMM44, RPS3A, RAD51C, RPA2, NUP160, TUBGCP3, NUP62, DDOST,
GTF2H4, TERF2, POLR1H, NCAPD2, SGF29, SNRPD3, LRRC37A3, CEBPZ, TPT1, GTF3A, GTF3C5, PHAX, EXOSC7, UTP23, SF3B2, ZNF559, E2F3, PPA2, CHERP, ANAPC1, RFC4, UBR4, MED21, KRABD5, XRCC5,
KAT8, BDP1, SNUPN, EIF4G1, IPO9, SMARCE1, USP8, POTEG, HYPK, SLC25A3, MRGBP, SRP72, CDC40, CDCA5, CCT5, CUL1, METAP1, GTF2E2, MCM3, TRMT5, EIF2B4, NFYC, VPS13D, SMG6, RMI1,
NUP107, IPO7, METAP2, NOL11, NUDC, E4F1, RPL36, UTP6, ATP6V1D, RPF2, MIS12, RPS2, USPL1, SRCAP, DOLK, ACIN1, ORC5, TFDP1, SUGT1, XRCC2, GTF2H2, MPHOSPH10, DICER1, GTF2H2C, NSMCE3,
STX18, CMTR1, EEF1G, RPS7, BCLAF1, ATRIP, DSN1, TPR, PSMC2, TFIP11, DDX24, OR1J1, BRAT1, PAXBP1, TRMT61A, CHCHD1, TSEN54, SCD, GBF1, RCL1, SEM1, CHTOP, INTS7, FXN, DNAJA3,
BRCA1, GEMIN4, CCAR1, RRP7A, POLR3E, LSM10, SNRNP40, TXNRD1, MED9, CYCS, ANAPC5, ARPC3, COPS8, SIN3A, RPS21, SRF, DPH1, U2SURP, LENG8, MFAP1, COPS4, SART1, THOC5, STRAP, PSMB1,
VIRMA, ALYREF, STIL, ALG1L1P, PTK2, TPRKB, GFER, PWP1, PSMD12, STRN, RBM48, MCMBP, UTP3, GJA3, TMED2, NUP88, SPCS3, SPDYE1, DCLRE1B, PPRC1, ELAC2, THOC3, SKA3, PPIL2, MED20,
DDX18, AASDHPPT, NDUFAB1, ZC3H18, TEX10, WDR83, ZEB2, NBEAL1, MRPL10, TAF1B, ANAPC13, CEP192, GNL3, ETFB, YBX1, NAA20, VPS37A, NAA25, TOMM70, WDR70, NOL12, HMGN2, SMNDC1, HDAC3, AGAP6,
UBA52, CHMP7, WDR48, SURF6, PDAP1, NUP214, DNAJC11, SKP1, H2BC14, BUB1, PCYT1A, ATP6V1C1, CNN2, RPRD1B, ZWINT, C1D, SPDL1, CDK11A, BOP1, POLD2, TUBA1C, PLA2G10, GGTLC2, DCTN3, SGO1,
C9orf78, EXOSC9, NUP98, DDX23, VEZT, POLR1E, RIOK1, GLMN, FIP1L1, EPN3, CEP131, RICTOR, PPAN-P2RY11, HAUS4, UBAP1, SON, DPH6, OR5K2, RRAGA, ADAT3, HAMP, PDPK1, CCDC174, TMED7, NFYB,
UTP11, NUBP1, ATP5F1E, HNRNPU, POLR3D, ARFRP1, DENR, ORC1, SF3B6, ACACA, PNN, GALP, SRP9, ARPC4, ZNHIT6, MRPL21, CENPT, ZNG1B, NUCLEOLIN, TEDC1, EWSR1, POT1, GTF3C4, DNLZ, SUPV3L1,
BRCA2, CSNK1A1, RBM28, KAT5, TUBA1B, SOX9, ELOF1, GTF2A1, HAUS3, COPE, DNAJC8, VPS18, ZSCAN20, CHGA, PNKP, CCDC59, SOD2, PPIL1, NUP155, DNMT1, VPS41, SMC5, VPS29, NOPCHAP1, RPL17-C18orf32,
GMPS, THAP12, ARMC5, TSLIG3B, SARNP, INTS2, ZFP90, NOTCH2NLA, DUSP4, HMGCR, FAM32A, H2AC12, OSTC, GEMIN7, C3orf38, DIMT1, OR2T3, SLC7A8, TAF10, USP37, TIMM29, TUBB8, KIF20A, EIF2B5, AATF,
GTF2H3, ERCC3, DDX59, RANBP2, WDR25, GTF3C1, SLC35B1, CCT7, NPAT, SUPT4H1, WWTR1, WDR33, CWC27, SDAD1, TRIT1, HAUS8, EIF3H, ZNF317, PYM1, RBAK-RBAKDN, DHX35, RAC1, RPL36AL, BRAF, ITGB7,
SNIP1, CENPH, USP39, SEPHS2, NOP53, POLR1F, VPS33A, H2BC6, RPN2, RNPS1, PKMYT1, ILK, OTOP1, PSME1, NUDCD3, HSP90B1, ZCCHC9, TMED8, TRMT6, DDX11, POGZ, INTS13, MRPL4, KLHL11, MED29,
SAMM50, EMC4, PSMD8, ARID3A, PARN, CWF19L2, LCE1C, EXOSC3, RNASEH2C, KDM8, LIMS1, NOL8, TIMCC, NBPF3, TPP2, WTAP, DDX21, NELFE, INTS15, HSF1, OR8D1, COASY, NOL7, ATP5MF, PNO1,
EXOSC1, EEF2KMT, CTU1, ZBTB17, SYT1, UBE2L3, POP1, RPS19BP1, WDR36, THOC6, BARD1, NAA35, FMC1-LUC7L2, MRPS21, RNF8, ORC4, MED19, MED27, TICAM2, LRRC37B, CEP43, H2BC4, EIF5B, OR7A17, MRPL33,
KRT10, KLC2, TIPIN, GLE1, MEPCE, RPS5, SNRPA, ABCF1, COG3, CKS1B, LAMTOR2, RNF14, BNIP1, ELP4, PPP2CA, BRD2, MARS2, ASB4, MRPL53, GOSR2, SFSWAP, OXSM, GOLGA6A, PTPA, MSTO1,
PSMG2, PDCD5, PPIH, TFAP2A, RTEL1, OR7D4, PLEKHG3, KNL1, POP4, RNF20, SDC1, NUCB1, FAF2, LURAP1L, H2AC13, ISG20L2, RPL28, RPP38, WSCD2, SRP19, MRPL57, LINC03124, UBC, SRRT, IFT70A,
H2BC13, MED28, PRKRIP1, TADA3, HGS, MRPL38, MAP3K7, PIK3R4, EGLN1, NSL1, DDX52, RPL7L1, DCPS, UTP25, MRPL55, SEC61B, MRPS23, GPATCH1, POP7, TDP2, RGPD6, USP1, MYBBP1A, HOXD13, DHX36,
IPO11, MRPS12, DHX16, ZNF382, CCDC86, TIMM22, PRDM10, KATNB1, ATP5F1B, MRPL43, DDX27, OR7A10, RPF1, TSEN34, SDHAF2, RPS27, RPL34, TMEM184A, DDX1, ACTR5, KCNC3, MYBL2, CCNB1, NOM1, ZNF442,
FGF10, ZNF254, MRPL27, KRTAP4-2, SRPRB, OR1D2, ZNF335, FNTA, TRA2B, REV3L, PHF12, IFITM2, RPL41, EIF1, DCTN4, MRPL39, DCTN1, COX17, MRPL34, CFDP1, MRPL45, ICE1, THAP11, NUP54, SDHD,
PISD, DPH5, SERBP1, GMNN, SEC63, TTC14, MAPKAP1, C19orf53, CENPE, RCOR1, KIF14, RRP9, COX7C, HSPA14, IYD, MYO1H, DPH2, INTS10, XRN1, CRLS1, RNF40, RCC1L, NDUFS5, ATXN10, GOLGA6L1,
TBP, TNNT1, GAK, KANSL2, MARCHF5, MRPL12, C19orf25, FDX2, NPIPA1, PPP1R11, FAM86B1, GOLGA8R, DLG1, TBCE, NOLC1, TFAM, FBXO5, DEK, OR2M3, CBX1, ZNF236, H2AC20, NCKAP1, INO80, TADA2A,
CXXC1, ING3, FIS1, GPI, NKAPD1, APC, PPP2R3C, AKIRIN2, ZFP69B, H2AC6, CENPC, EXOC5, NDC1, WDR24, MTPAP, CHCHD3, MAU2, DSCR4, MRPL49, SLC39A5, EARS2, YAE1, ATL2, SET, 729574,
HUS1, NSMCE4A, CSNK2A1, RRP15, KCMF1, PNPT1, VPS51, CENPO, EXOC3, PTCD3, CRKL, PPY, HLA-C, TGS1, OR1E2, XRCC1, OGDH, GABPA, FBXW11, NAF1, GTF3C3, RNASEH2A, OR1J4, SCAF4, SLX9,
YPEL5, TARS2, EIF2S2, CPSF6, GJC1, CMKLR1, NDUFA11, NSMCE2, ST20, NPHS1, MYADM, GTF2F2, DDX39B, NGDN, SSB, CCL25, MRPL18, FTSJ3, BCAR1, VAC14, SPATA31A6, RPL6, TBC1D3B, RARS2, ORC3,
ABHD11, ACHE, OLFML3, GFM1, IFITM3, UBIAD1, RTF1, DRAP1, PPP1CB, PFN1, ACTB, CUL3, CEP55, TSFM, TKT, MOG, COPS2, CENPS, ARGLU1, DNM1L, MRPL54, ANAPC15, BTF3, INO80B, TUBGCP6,
MED10, ZRANB2, NUFIP1, GLRX5, TAF12, TSLIG1, PSMG1, SOCS3, LAMTOR3, CTBP2, SARS2, SMARCA5, SUMO2, ZNF676, TGFB1I1, COX5A, KRTAP5-7, METTL17, NOC2L, DND1, SRSF6, MDC1, PSTK, ARRB1, MIMS1,
DPY19L2, PALB2, ZNG1C, MRPL16, ZNF728, LSP1, RUMY2, NPIPA5, ZC3H10, RSRC2, DDX19B, CCP110, DNAJC9, RGPD4, UNC45A, CNOT2, PPIA, LAMTOR1, CYFIP1, JMJD6, AGAP5, EXOC4, LAMTOR4, ELOC, DPY30,
RARRES2, CENPL, DDN, VPS45, CHLSN, DNTTIP2, SCAF1, MTRNR2L1, VPS35, YY1, SEC16A, TAF3, TIMM23, YTHDC1, ZBTB4, EDAR, FKBP3, SMARCA4, TMSB10, OR4E2, H3-3A, MRPS9, OR4F4, MRPS5, TEDC2,
NBPF11, ZDHHC17, ATP6V0D1, RAB7A, GYS1, ZNF468, SPDYE2, MRPS14, MRPS6, TUBA1A, STARD7, KDSR, SEPSECS, CHTF18, CAMLG, F11R, SEPHS1, CYB5R4, CRK, DSCC1, METTL23, TIAL1, DET1, EGLN2, H2AC4,
USP10, NAGLU, GOLGA6L6, PDCD6, EFL1, MRPS34, SNRNP48, URB2, SLC35G6, LRPPRC, TUBA3D, PPIAL4G, DDX46, CWC25, OR4N2, PSTPIP1, MRPL41, CEP97, RBM33, PPM1E, MRPL14, GRAMD1A, DIDO1, NOS1AP, GPR17,
MRPS22, OR2T34, LENG1, CORO7-PAM16, POU5F1B, ARPC2, BRD8, DGCR8, NDUFB7, RINT1, ANKS6, GOLGA8K, TNNT2, STAT5A, ANAPC10, MRPL28, TMEM132A, BCAS2, EEF1B2, PDE4DIP, RPL35A, SLC4A5, WBP1L, MARK2, OR6F1,
CHMP1A, ATP6V1H, HSP90AA1, BUD13, ZNF133, INS, GLTPD2, COG1, ELMO2, CARM1, PRPF18, LEO1, KEAP1, CCDC9, CTDNEP1, UFM1, NDUFA2, PNISR, H2BC3, GSDMA, PTBP1, NPEPPS, MICALL1, MRPL32, MRPS27,
PET117, CPNE7, COQ4, TNFAIP2, EMC2, ERVW-1, C17orf58, INTS12, FOXL2, ZW10, KANSL1, SFR1, MRPS7, PSD4, PLEKHN1, NUMA1, UBXN4, MIPEP, FDPS, KMT2D, RBSN, ZFC3H1, RBX1, CXCL14, OR2T4,
ACTR3, KCTD10, ATP5F1A, AURKAIP1, SAP130, NPM1, NPIPB6, TUBB1, TAF4, EXOC7, ISCA2, GTF2F1, BCL2L2, TMEM82, PTTG1, ZNF763, BRPF1, SKA1, NDUFB4, PSMD9, RNF123, SLC38A7, SLC25A26, RPSA, OR8A1,
ZNF14, PXN, ARHGEF7, CRTC2, ITGAV, OSBP, CCDC43, NDUFB3, TUBD1, SAMD4B, SSBP3, MKNK1, GOLGA6L10, CCDC159, RBM4, TSC22D2, OR51E1, PAK2, RBIS, C1QBP, PRORP, MPHOSPH6, CFAP20, ATP5MC1, LIN9,
GPATCH8, BHMT2, DPPA3, UBE2D3, PDCD6IP, MRPL15, ATXN7L3, CYP2A13, CIP2A, COA7, FNBP4, TUSC3, CNOT9, BAP1, CCNE1, TAF1D, POLE3, SCRN2, LCMT1, BCL2L1, CTPS1, TUBB3, PALM2AKAP2, FCHO2, CLDND1,
CIT, COX15, UBE4B, RAD1, POLRMT, NDUFS1, ZNF253, H3C13, UQCRC2, TXNDC17, RNF4, TRIP6, TBC1D16, ZNHIT1, SRRM2, SNRPB2, CPOX, PDCD7, ZNF284, ZNF816-ZNF321P, UROD, NDUFAF3, SGPP1, ZZZ3, DNAJC13,
SRPRA, TUBE1, RBM42, VPS72, ZNF202, CRYAB, RPIA, COQ7, EDC4, CDC26, TRPV3, CACNB3, EMC6, HNRNPR, CYP4F11, AIDA, NDUFB10, DOLPP1, MIOS, SUCO, OR2T5, PEA15, SRSF10, ADAM11, MRPL35,
OR4S1, NUMBL, CTAGE9

Cells: A2058 (Melanoma Cell Line)
Setup: Timecourse, 21 Days
Phenotype: cell proliferation
